Selinexor _HepG2/C3A
Homo sapiens, Harmonizome dataset Tahoe Therapeutics Tahoe 100M Perturbation Atlas

Selinexor perturbation in HepG2/C3A cell line (Tahoe Therapeutics)

Set type: drug perturbation
Association: gene-drug perturbation associations by differential expression of gene following drug perturbation
Measurement: gene expression by RNA-seq

Increased expression (100):
SAMD4A MDM2 RERE ITGA2 GPAM FN1 SORL1 XPO1 DSPP VMP1 PTCHD4 SPSB1 MYH9 LMCD1 MAML2 TNS3 BCL2L1 FAT1 SMAD3 RASGRF2 EEF1A1 AKAP12 HIVEP2 CNKSR3 LCOR
TNS1 SPTBN1 GPCPD1 SOX5 DLGAP4 GAREM1 PRKCA PCCA DHRS3 INTS6 AHNAK ABTB2 PDLIM5 FAM107B DOCK4 PTP4A1 LRMDA PAWR ATF7IP2 PLEC SEPTIN9 NHSL1 NKD1 TUFT1 JAG1
FMNL2 FGD4 FLNA PTPRN2 ACVR1 LIMS1 TIAM2 OGA HPCAL1 DNAH17 AOPEP CEMIP2 ASAP2 FOXP1 SPTAN1 DYNC1H1 BCAS3 LGR5 VTI1A EPC2 ANGPTL2 ARHGAP9 UBASH3B SLC25A21 XPO6
FARP1 ARHGEF28 AHR EEPD1 DLC1 RUNX1 WDR27 SMYD3 IGF1R SKI FAM120B HSPA8 UBR4 VCL PRTG PTPRK COL7A1 CEMIP FRMD5 SNTB1 GALNT10 AP3B1 HSPA4L SHB SUPT3H

Decreased expression (100):
- SERPINA1 (serpin family A member 1)
- MT2A (metallothionein 2A)
- SERPINE1 (serpin family E member 1)
- SERPINA3 (serpin family A member 3)
- GAPDH (glyceraldehyde-3-phosphate dehydrogenase)
- TIMP1 (TIMP metallopeptidase inhibitor 1)
- TPT1 (tumor protein, translationally-controlled 1)
- RPS6 (ribosomal protein S6)
- IGF2 (insulin like growth factor 2)
- APOA2 (apolipoprotein A2)
- ENO1 (enolase 1)
- RPL11 (ribosomal protein L11)
- C3 (complement C3)
- FTL (ferritin light chain)
- RPS12 (ribosomal protein S12)
- APOB (apolipoprotein B)
- RPS8 (ribosomal protein S8)
- RPL37A (ribosomal protein L37a)
- AHSG (alpha 2-HS glycoprotein)
- GPC3 (glypican 3)
- TMSB10 (thymosin beta 10)
- HSP90B1 (heat shock protein 90 beta family member 1)
- RPS24 (ribosomal protein S24)
- RPLP1 (ribosomal protein lateral stalk subunit P1)
- IGFBP1 (insulin like growth factor binding protein 1)
- RPS19 (ribosomal protein S19)
- PABPC1 (poly(A) binding protein cytoplasmic 1)
- ERRFI1 (ERBB receptor feedback inhibitor 1)
- RPL35A (ribosomal protein L35a)
- TM4SF1 (transmembrane 4 L six family member 1)
- RPLP0 (ribosomal protein lateral stalk subunit P0)
- CCL20 (C-C motif chemokine ligand 20)
- RPL34 (ribosomal protein L34)
- ACSL4 (acyl-CoA synthetase long chain family member 4)
- RPL23 (ribosomal protein L23)
- RPL31 (ribosomal protein L31)
- HSP90AB1 (heat shock protein 90 alpha family class B member 1)
- FBF1 (Fas binding factor 1)
- RPL12 (ribosomal protein L12)
- MARCKS (myristoylated alanine rich protein kinase C substrate)
- HMGA1 (high mobility group AT-hook 1)
- RPLP2 (ribosomal protein lateral stalk subunit P2)
- RPS27A (ribosomal protein S27a)
- RPL9 (ribosomal protein L9)
- RPL26 (ribosomal protein L26)
- RPS21 (ribosomal protein S21)
- APOE (apolipoprotein E)
- NDRG1 (N-myc downstream regulated 1)
- RACK1 (receptor for activated C kinase 1)
- NAP1L1 (nucleosome assembly protein 1 like 1)
- RPS3 (ribosomal protein S3)
- SCD (stearoyl-CoA desaturase)
- PTMA (prothymosin alpha)
- RPS13 (ribosomal protein S13)
- HSP90AA1 (heat shock protein 90 alpha family class A member 1)
- TFPI (tissue factor pathway inhibitor)
- RPS23 (ribosomal protein S23)
- GOLGA4 (golgin A4)
- HSPD1 (heat shock protein family D (Hsp60) member 1)
- PLOD2 (procollagen-lysine,2-oxoglutarate 5-dioxygenase 2)
- RPS14 (ribosomal protein S14)
- APOA1 (apolipoprotein A1)
- GNAS (GNAS complex locus)
- RPL5 (ribosomal protein L5)
- B2M (beta-2-microglobulin)
- RPL19 (ribosomal protein L19)
- RPS29 (ribosomal protein S29)
- DDIT4 (DNA damage inducible transcript 4)
- RPS25 (ribosomal protein S25)
- CPE (carboxypeptidase E)
- MAN1A1 (mannosidase alpha class 1A member 1)
- LOC112694756 (uncharaterized LOC112694756)
- TRIM26 (tripartite motif containing 26)
- AMBP (alpha-1-microglobulin/bikunin precursor)
- ATP1B1 (ATPase Na+/K+ transporting subunit beta 1)
- RPS5 (ribosomal protein S5)
- ERO1A (endoplasmic reticulum oxidoreductase 1 alpha)
- RALGAPA2 (Ral GTPase activating protein catalytic subunit alpha 2)
- RPL8 (ribosomal protein L8)
- S100A9 (S100 calcium binding protein A9)
- RPL32 (ribosomal protein L32)
- ANKRD12 (ankyrin repeat domain 12)
- RPL37 (ribosomal protein L37)
- ZMYND8 (zinc finger MYND-type containing 8)
- RPS16 (ribosomal protein S16)
- TAX1BP1 (Tax1 binding protein 1)
- UBC (ubiquitin C)
- RPL10A (ribosomal protein L10a)
- FNDC3B (fibronectin type III domain containing 3B)
- RPS17 (ribosomal protein S17)
- ELL2 (elongation factor for RNA polymerase II 2)
- PRRC2C (proline rich coiled-coil 2C)
- NUCKS1 (nuclear casein kinase and cyclin dependent kinase substrate 1)
- PTTG1IP (PTTG1 interacting protein)
- ROBO1 (roundabout guidance receptor 1)
- EIF1 (eukaryotic translation initiation factor 1)
- CAMK2N1 (calcium/calmodulin dependent protein kinase II inhibitor 1)
- P4HA1 (prolyl 4-hydroxylase subunit alpha 1)
- RPL28 (ribosomal protein L28)
- ITPR2 (inositol 1,4,5-trisphosphate receptor type 2)
